Organism: Homo sapiens
Source: Enrichr library LINCS L1000 Chem Pert
Set type: genes differentially expressed after treatment with a drug or compound
Resource: https://clue.io/

Up-regulated or higher (36):
GFI1B, LDLRAP1, ELMO1, CLDN9, GPR25, STAT5B, LAGE3, ATP5MJ, ZNF586, RPN1, CREB3L1, APAF1, DAXX, TFDP1, CIC, TIPARP, LYRM1, CENPA, GPLD1, COL5A1, CD47, CD84, CASP10, EIF4G1, DDX27,
FUBP1, WASF3, HROB, ATG9A, PSME2, ANKRD27, EGFR, GPATCH3, BTN3A1, ITGB5, ESR1

Down-regulated or lower (23):
MAPRE3, PPIA, BCL7A, CTBP2, FLAD1, HLA-DQB1, CPNE6, ZBTB3, ACKR4, ZNF132, DOCK9, COCH, APOE, ADAM20, FXYD7, NEU2, PDE4DIP, ALDH7A1, SMNDC1, DNAH3, PPFIBP2, AKTIP, ARHGAP35

Set: CPC006 VCAP 24H-parbendazole-0.31
